Ferulic acid_SW48
Homo sapiens, Harmonizome dataset Tahoe Therapeutics Tahoe 100M Perturbation Atlas

Ferulic acid perturbation in SW48 cell line (Tahoe Therapeutics)

Set type: drug perturbation
Association: gene-drug perturbation associations by differential expression of gene following drug perturbation
Measurement: gene expression by RNA-seq

Increased expression (100):
- EEF2 (eukaryotic translation elongation factor 2)
- ANXA1 (annexin A1)
- AREG (amphiregulin)
- PDE4B (phosphodiesterase 4B)
- HSPA5 (heat shock protein family A (Hsp70) member 5)
- CD36 (CD36 molecule (CD36 blood group))
- PABPC1 (poly(A) binding protein cytoplasmic 1)
- PPP2R2A (protein phosphatase 2 regulatory subunit Balpha)
- PTMA (prothymosin alpha)
- LMO7 (LIM domain 7)
- P4HA1 (prolyl 4-hydroxylase subunit alpha 1)
- NDRG1 (N-myc downstream regulated 1)
- SERPINB1 (serpin family B member 1)
- ERO1A (endoplasmic reticulum oxidoreductase 1 alpha)
- ITPRID2 (ITPR interacting domain containing 2)
- PLAUR (plasminogen activator, urokinase receptor)
- HSP90AB1 (heat shock protein 90 alpha family class B member 1)
- EZR (ezrin)
- GARS1 (glycyl-tRNA synthetase 1)
- KMT2C (lysine methyltransferase 2C)
- GAPDH (glyceraldehyde-3-phosphate dehydrogenase)
- HNRNPA1 (heterogeneous nuclear ribonucleoprotein A1)
- GOLGA4 (golgin A4)
- RNF43 (ring finger protein 43)
- RUNX2 (RUNX family transcription factor 2)
- TXNRD1 (thioredoxin reductase 1)
- WAC (WW domain containing adaptor with coiled-coil)
- NUP58 (nucleoporin 58)
- HSPA8 (heat shock protein family A (Hsp70) member 8)
- HILPDA (hypoxia inducible lipid droplet associated)
- MGAT5 (alpha-1,6-mannosylglycoprotein 6-beta-N-acetylglucosaminyltransferase)
- RPL3 (ribosomal protein L3)
- KDM6A (lysine demethylase 6A)
- TOP1 (DNA topoisomerase I)
- EREG (epiregulin)
- NAMPT (nicotinamide phosphoribosyltransferase)
- DDIT4 (DNA damage inducible transcript 4)
- OXR1 (oxidation resistance 1)
- MYH9 (myosin heavy chain 9)
- EPHA2 (EPH receptor A2)
- TNFRSF10B (TNF receptor superfamily member 10b)
- ZNF292 (zinc finger protein 292)
- FAT1 (FAT atypical cadherin 1)
- YBX1 (Y-box binding protein 1)
- PKM (pyruvate kinase M1/2)
- RBPJ (recombination signal binding protein for immunoglobulin kappa J region)
- GPRC5A (G protein-coupled receptor class C group 5 member A)
- WDR43 (WD repeat domain 43)
- SLC2A1 (solute carrier family 2 member 1)
- MYO5B (myosin VB)
- LAMB3 (laminin subunit beta 3)
- AXIN2 (axin 2)
- PPP2R5E (protein phosphatase 2 regulatory subunit B'epsilon)
- KDM3A (lysine demethylase 3A)
- SLMAP (sarcolemma associated protein)
- USP3 (ubiquitin specific peptidase 3)
- RBM39 (RNA binding motif protein 39)
- TSC22D2 (TSC22 domain family member 2)
- PRRC2C (proline rich coiled-coil 2C)
- RLF (RLF zinc finger)
- HSPA9 (heat shock protein family A (Hsp70) member 9)
- OGA (O-GlcNAcase)
- RNF145 (ring finger protein 145)
- MARCHF6 (membrane associated ring-CH-type finger 6)
- COPA (coat protein complex I subunit alpha)
- EIF3E (eukaryotic translation initiation factor 3 subunit E)
- DSPP (dentin sialophosphoprotein)
- TAF1D (TATA-box binding protein associated factor, RNA polymerase I subunit D)
- RPS3 (ribosomal protein S3)
- LDHA (lactate dehydrogenase A)
- UBA6 (ubiquitin like modifier activating enzyme 6)
- GCLC (glutamate-cysteine ligase catalytic subunit)
- NFKBIA (NFKB inhibitor alpha)
- NR4A2 (nuclear receptor subfamily 4 group A member 2)
- NR4A1 (nuclear receptor subfamily 4 group A member 1)
- ANXA2 (annexin A2)
- ESYT2 (extended synaptotagmin 2)
- TXNIP (thioredoxin interacting protein)
- NPEPPS (aminopeptidase puromycin sensitive)
- DYRK1A (dual specificity tyrosine phosphorylation regulated kinase 1A)
- STRN3 (striatin 3)
- COG5 (component of oligomeric golgi complex 5)
- PPFIBP1 (PPFIB scaffold protein 1)
- LAMC2 (laminin subunit gamma 2)
- FAR1 (fatty acyl-CoA reductase 1)
- RPL23 (ribosomal protein L23)
- CSNK1A1 (casein kinase 1 alpha 1)
- ZMYM2 (zinc finger MYM-type containing 2)
- RPL26 (ribosomal protein L26)
- ARRDC3 (arrestin domain containing 3)
- PPP1CB (protein phosphatase 1 catalytic subunit beta)
- PHLDA1 (pleckstrin homology like domain family A member 1)
- ARL5B (ARF like GTPase 5B)
- MAP3K2 (mitogen-activated protein kinase kinase kinase 2)
- HSP90B1 (heat shock protein 90 beta family member 1)
- PUM2 (pumilio RNA binding family member 2)
- UBE2D3 (ubiquitin conjugating enzyme E2 D3)
- NCKAP1 (NCK associated protein 1)
- DHX15 (DEAH-box helicase 15)
- FHIP1A (FHF complex subunit HOOK interacting protein 1A)

Decreased expression (100):
- HMGA2 (high mobility group AT-hook 2)
- IMMP2L (inner mitochondrial membrane peptidase subunit 2)
- FHIT (fragile histidine triad diadenosine triphosphatase)
- RAD51B (RAD51 paralog B)
- ACTG1 (actin gamma 1)
- FRAS1 (Fraser extracellular matrix complex subunit 1)
- HSP90AA1 (heat shock protein 90 alpha family class A member 1)
- VCL (vinculin)
- CCSER1 (coiled-coil serine rich protein 1)
- LAMA4 (laminin subunit alpha 4)
- RCOR1 (REST corepressor 1)
- SYNE2 (spectrin repeat containing nuclear envelope protein 2)
- EXOC4 (exocyst complex component 4)
- CUX1 (cut like homeobox 1)
- PHF14 (PHD finger protein 14)
- GPHN (gephyrin)
- SLCO1B3-SLCO1B7 (SLCO1B3-SLCO1B7 readthrough)
- LOC102724023 (glutamine amidotransferase class 1 domain containing 3B)
- EHBP1 (EH domain binding protein 1)
- MTAP (methylthioadenosine phosphorylase)
- SKAP1 (src kinase associated phosphoprotein 1)
- DOCK5 (dedicator of cytokinesis 5)
- EIF4G3 (eukaryotic translation initiation factor 4 gamma 3)
- PPP3CA (protein phosphatase 3 catalytic subunit alpha)
- NAALADL2 (N-acetylated alpha-linked acidic dipeptidase like 2)
- CMIP (c-Maf inducing protein)
- VTI1A (vesicle transport through interaction with t-SNAREs 1A)
- SMYD3 (SET and MYND domain containing 3)
- CDK13 (cyclin dependent kinase 13)
- GPC5 (glypican 5)
- BPTF (bromodomain PHD finger transcription factor)
- ZBTB20 (zinc finger and BTB domain containing 20)
- RPL35A (ribosomal protein L35a)
- PARD3B (par-3 family cell polarity regulator beta)
- ABR (ABR activator of RhoGEF and GTPase)
- ZSWIM6 (zinc finger SWIM-type containing 6)
- TENM3 (teneurin transmembrane protein 3)
- SCD (stearoyl-CoA desaturase)
- GLCCI1 (glucocorticoid induced 1)
- RPL31 (ribosomal protein L31)
- ITGB4 (integrin subunit beta 4)
- DOCK1 (dedicator of cytokinesis 1)
- DIAPH2 (diaphanous related formin 2)
- ANKRD17 (ankyrin repeat domain 17)
- TTC3 (tetratricopeptide repeat domain 3)
- COMMD10 (COMM domain containing 10)
- ZCCHC7 (zinc finger CCHC-type containing 7)
- AK1 (adenylate kinase 1)
- ASPH (aspartate beta-hydroxylase)
- HERC4 (HECT and RLD domain containing E3 ubiquitin protein ligase 4)
- EGFR (epidermal growth factor receptor)
- TAS2R14 (taste 2 receptor member 14)
- PATJ (PATJ crumbs cell polarity complex component)
- WWOX (WW domain containing oxidoreductase)
- CDHR3 (cadherin related family member 3)
- BICD1 (BICD cargo adaptor 1)
- MTHFD1L (methylenetetrahydrofolate dehydrogenase (NADP+ dependent) 1 like)
- UBAP2 (ubiquitin associated protein 2)
- SUPT3H (SPT3 homolog, SAGA and STAGA complex component)
- CREB5 (cAMP responsive element binding protein 5)
- PRELID2 (PRELI domain containing 2)
- TNS3 (tensin 3)
- SGMS2 (sphingomyelin synthase 2)
- TPT1 (tumor protein, translationally-controlled 1)
- ERC1 (ELKS/RAB6-interacting/CAST family member 1)
- RABGAP1L (RAB GTPase activating protein 1 like)
- LGALS12 (galectin 12)
- RASAL2 (RAS protein activator like 2)
- FBXW7 (F-box and WD repeat domain containing 7)
- PCNX4 (pecanex 4)
- RABGEF1 (RAB guanine nucleotide exchange factor 1)
- SPIDR (scaffold protein involved in DNA repair)
- IQCJ-SCHIP1 (IQCJ-SCHIP1 readthrough)
- FAF1 (Fas associated factor 1)
- INTS6 (integrator complex subunit 6)
- KLK10 (kallikrein related peptidase 10)
- ATP5F1B (ATP synthase F1 subunit beta)
- SCMH1 (Scm polycomb group protein homolog 1)
- DCBLD2 (discoidin, CUB and LCCL domain containing 2)
- SGPP2 (sphingosine-1-phosphate phosphatase 2)
- SLC12A2 (solute carrier family 12 member 2)
- CCND1 (cyclin D1)
- HECTD1 (HECT domain E3 ubiquitin protein ligase 1)
- CTDSPL (CTD small phosphatase like)
- ANK3 (ankyrin 3)
- OGDH (oxoglutarate dehydrogenase)
- HLCS (holocarboxylase synthetase)
- CRK (CRK proto-oncogene, adaptor protein)
- VPS13B (vacuolar protein sorting 13 homolog B)
- MAML3 (mastermind like transcriptional coactivator 3)
- UGGT2 (UDP-glucose glycoprotein glucosyltransferase 2)
- RALGAPA1 (Ral GTPase activating protein catalytic subunit alpha 1)
- ARHGEF3 (Rho guanine nucleotide exchange factor 3)
- PMEPA1 (prostate transmembrane protein, androgen induced 1)
- KANK1 (KN motif and ankyrin repeat domains 1)
- ZNF638 (zinc finger protein 638)
- LPP (LIM domain containing preferred translocation partner in lipoma)
- DNAJC9 (DnaJ heat shock protein family (Hsp40) member C9)
- ITGA2 (integrin subunit alpha 2)
- AKAP13 (A-kinase anchoring protein 13)
